Set: LJP006 SKBR3 24H-XMD-1150-10
Species: Homo sapiens
Database: Enrichr library LINCS L1000 Chem Pert
Set type: genes differentially expressed after treatment with a drug or compound
Resource: https://clue.io/

Up-regulated or higher (99):
ABCA5, ABCG1, ABL1, ADI1, ADM, ALDOC, AMIGO2, ANKRD46, APMAP, ATP6V0D1, BEX1, BNIP3L, BRD2, BTG2, CASP3, CD55, CDC42BPA, CDH1, CDKN1A, CEMIP2, CERS6, CLDN18, CLIC5, CORO1C, DLK1,
DMXL2, DPY19L4, DPYSL2, DSE, DUOX2, EIF5A, ETV5, FCGBP, FOLR1, FOXO3, G6PD, GATA3, GATA6, GLRX, GNS, H1-2, H2AC6, H2BC12, H2BC12L, H2BC21, H2BC7, H2BC8, H3C10, HLA-DQA1, HOOK2,
IER5, IFI6, ITM2C, JUN, JUND, LAGE3, MAGEA4, MAGED1, ME1, MTSS1, MXI1, NEAT1, NPEPL1, NQO1, NRIP1, PCSK1N, PIP5K1B, PKP2, PLCB4, PLS1, PRAF2, QPCT, RAB38, RNASE1, ROBO1,
RYBP, SAT1, SCD, SCGB1A1, SELENOP, SERPINE2, SFTPC, SFTPD, SQSTM1, SRPK2, STAT1, STXBP1, TENT5A, TGFBI, THBS1, TIPARP, TKTL1, TNFSF9, TSPAN3, TUBA1A, TUBB6, TUFT1, WNT5A, XIST

Down-regulated or lower (122):
- ADH1B (alcohol dehydrogenase 1B (class I), beta polypeptide)
- ADIRF (adipogenesis regulatory factor)
- AEBP1 (AE binding protein 1)
- AKAP7 (A-kinase anchoring protein 7)
- ANXA1 (annexin A1)
- AQP3 (aquaporin 3 (Gill blood group))
- ASPA (aspartoacylase)
- ASPN (asporin)
- AURKA (aurora kinase A)
- AZGP1 (alpha-2-glycoprotein 1, zinc-binding)
- BGN (biglycan)
- C1R (complement C1r)
- C1S (complement C1s)
- C3 (complement C3)
- CA12 (carbonic anhydrase 12)
- CCL19 (C-C motif chemokine ligand 19)
- CCL2 (C-C motif chemokine ligand 2)
- CDC25A (cell division cycle 25A)
- CFB (complement factor B)
- CILP (cartilage intermediate layer protein)
- COL10A1 (collagen type X alpha 1 chain)
- COL14A1 (collagen type XIV alpha 1 chain)
- COL1A1 (collagen type I alpha 1 chain)
- COL5A1 (collagen type V alpha 1 chain)
- COL6A2 (collagen type VI alpha 2 chain)
- COMP (cartilage oligomeric matrix protein)
- CPE (carboxypeptidase E)
- CRIP1 (cysteine rich protein 1)
- CRIP2 (cysteine rich protein 2)
- CRISPLD2 (cysteine rich secretory protein LCCL domain containing 2)
- CXCL12 (C-X-C motif chemokine ligand 12)
- CXCL13 (C-X-C motif chemokine ligand 13)
- CXCL14 (C-X-C motif chemokine ligand 14)
- CXCL9 (C-X-C motif chemokine ligand 9)
- DCN (decorin)
- DENND2D (DENN domain containing 2D)
- EFEMP1 (EGF-like fibulin extracellular matrix protein 1)
- EPB41L3 (erythrocyte membrane protein band 4.1 like 3)
- FABP4 (fatty acid binding protein 4)
- FAP (fibroblast activation protein alpha)
- FBLN1 (fibulin 1)
- G0S2 (G0/G1 switch 2)
- GBP2 (guanylate binding protein 2)
- HLA-DQA1 (major histocompatibility complex, class II, DQ alpha 1)
- HLA-DQB1 (major histocompatibility complex, class II, DQ beta 1)
- HMGB2 (high mobility group box 2)
- HSPA1A (heat shock protein family A (Hsp70) member 1A)
- ICAM3 (intercellular adhesion molecule 3)
- IFRD2 (interferon related developmental regulator 2)
- IGF1 (insulin like growth factor 1)
- IGFBP4 (insulin like growth factor binding protein 4)
- IGL (immunoglobulin lambda locus)
- IL6R (interleukin 6 receptor)
- INHBA (inhibin subunit beta A)
- KRT14 (keratin 14)
- KRT17 (keratin 17)
- KRT18 (keratin 18)
- KRT5 (keratin 5)
- LEF1 (lymphoid enhancer binding factor 1)
- LOX (lysyl oxidase)
- LPL (lipoprotein lipase)
- LSM5 (LSM5 homolog, U6 small nuclear RNA and mRNA degradation associated)
- MAL (mal, T cell differentiation protein (MAL blood group))
- MMP9 (matrix metallopeptidase 9)
- MRPL3 (mitochondrial ribosomal protein L3)
- MTA1 (metastasis associated 1)
- MYH11 (myosin heavy chain 11)
- NBL1 (NBL1, DAN family BMP antagonist)
- NIBAN1 (niban apoptosis regulator 1)
- NKX3-1 (NK3 homeobox 1)
- NNMT (nicotinamide N-methyltransferase)
- NPM3 (nucleophosmin/nucleoplasmin 3)
- NUSAP1 (nucleolar and spindle associated protein 1)
- PARP2 (poly(ADP-ribose) polymerase 2)
- PCLAF (PCNA clamp associated factor)
- PCOLCE (procollagen C-endopeptidase enhancer)
- PDE10A (phosphodiesterase 10A)
- PDGFRB (platelet derived growth factor receptor beta)
- PIP (prolactin induced protein)
- PLAAT4 (phospholipase A and acyltransferase 4)
- PLIN1 (perilipin 1)
- PLN (phospholamban)
- PLPP1 (phospholipid phosphatase 1)
- POSTN (periostin)
- PRKCA (protein kinase C alpha)
- PRODH (proline dehydrogenase 1)
- PSMB8 (proteasome 20S subunit beta 8)
- PYCR1 (pyrroline-5-carboxylate reductase 1)
- RARRES2 (retinoic acid receptor responder 2)
- RCN1 (reticulocalbin 1)
- RGCC (regulator of cell cycle)
- RRM2 (ribonucleotide reductase regulatory subunit M2)
- S100A2 (S100 calcium binding protein A2)
- SCGB2A2 (secretoglobin family 2A member 2)
- SFN (stratifin)
- SFRP4 (secreted frizzled related protein 4)
- SHCBP1 (SHC binding and spindle associated 1)
- SLC27A2 (solute carrier family 27 member 2)
- SLC75A1 (solute carrier family 75 member 1)
- SORBS1 (sorbin and SH3 domain containing 1)
- SORBS2 (sorbin and SH3 domain containing 2)
- SPATS2L (spermatogenesis associated serine rich 2 like)
- SPDEF (SAM pointed domain containing ETS transcription factor)
- STEAP1 (STEAP family member 1)
- STRA13
- SYNGR3 (synaptogyrin 3)
- TACSTD2 (tumor associated calcium signal transducer 2)
- TCF3 (transcription factor 3)
- TFF3 (trefoil factor 3)
- TFPI2 (tissue factor pathway inhibitor 2)
- TGFB3 (transforming growth factor beta 3)
- TM4SF1 (transmembrane 4 L six family member 1)
- TMEM109 (transmembrane protein 109)
- TMEM97 (transmembrane protein 97)
- TNFAIP6 (TNF alpha induced protein 6)
- TPSAB1 (tryptase alpha/beta 1)
- TPSB2 (tryptase beta 2)
- TRBC1 (T cell receptor beta constant 1)
- TSPAN4 (tetraspanin 4)
- TYMS (thymidylate synthetase)
- XBP1 (X-box binding protein 1)
- ZWINT (ZW10 interacting kinetochore protein)
